Organism: Homo sapiens
Source: Harmonizome dataset LINCS L1000 CMAP CRISPR Knockout Consensus Signatures
Set type: gene perturbation
Association: gene-gene associations by differential expression of gene A following perturbation of gene B
Measurement: gene expression by L1000 assay

Increased expression (250):
DNAJA3, COQ8A, CA2, GPX3, PLAAT3, ATF3, G0S2, ADIPOQ, BTG2, WARS1, HMOX1, EGR1, DUSP5, ARNT2, DEPP1, SRC, GBP2, BST2, H1-2, AQP1, PPL, TM4SF1, IFI44L, PAK1, CRYAB,
TNFSF10, PPP1R15A, KRT17, CD40, KRT14, NFKBIE, ADIRF, LOX, BLNK, SERPINB2, AKR1C3, PLIN1, TRIB3, CD36, IL1RN, MX2, GABRE, ADM, GRB7, CXCL11, GSTP1, MX1, CRABP2, ASS1, CIDEC,
ARG2, SFRP1, DDIT3, CFB, MED1, CITED2, AKR1C2, RAPGEF2, SPP1, ATP6AP1, GPX1, DEFB1, TBX3, CXCL10, FABP4, CD55, TUBA4A, CDKN1A, PGF, GJA1, GRN, ADIPOR2, CPD, SLC2A5, ATF4,
SULT1C2, H2AC6, COBLL1, S100A4, SLC16A4, CXCL2, HSPA6, MECOM, GAB2, SPINK1, GNAS, CTSH, SLC7A8, LCP1, RBM47, SERPING1, SORBS1, MGLL, GPRC5B, GDF15, DNAJB2, BLVRB, SERPINB9, PTPRE, C1QA,
AKR1B10, CHAC1, STAM, HBP1, MIR22HG, NCOA2, CD74, FRY, MID1IP1, ECHDC3, PPFIBP2, LGALS3BP, RABAC1, FOSB, IGFBP6, JUNB, TRIM22, TNNT1, GABARAPL1, RNF167, CD93, AKR1C1, SERPINB1, MAP1LC3B, CEBPA,
CDR2L, H1-0, MYRF, VWF, CNOT4, GARS1, H2BC12, ASNS, SLPI, MAP3K8, CTSG, GLRX, GPATCH8, CCNG2, BASP1, NUPR1, IFITM1, LAMB3, AFF1, HSPA1A, CDA, SLC7A1, ITIH5, CFD, ELMO1,
LSM5, STC2, ATP9A, IRS2, STMN2, ANXA3, UBE2L6, SSR4, PITX1, FUT8, H2BC5, FBXW7, RTN2, CYP4B1, ADGRL2, HSPB8, TMBIM1, ALDH2, AHNAK2, FBLN1, PCSK5, TNFRSF10B, UPP1, RSAD2, EZR,
SLC19A3, MACO1, SEL1L, PMAIP1, ZMIZ1, CTSE, EGFL6, GSTT1, METTL22, FKBP4, AMOTL2, TFF2, MXI1, IRF1, LEP, PIEZO2, ABCA8, ACP3, PHACTR2, POLDIP2, TGM2, PFKFB3, VAMP5, SLC25A46, SST,
ARMCX1, FNDC3B, PFKP, NMB, CD53, PTGS2, RTP4, SIK1, GADD45A, CFH, FLRT3, OGT, TRIB1, IMPA2, MAFB, TRAK1, TPP1, TMPRSS11E, IFI27, ARHGEF2, GOLT1B, ABHD4, RRAD, MUC5AC, IRF9,
LMBRD1, ZFAND6, GCNT3, UNC13B, F13A1, NCSTN, SQSTM1, CREB3L2, TACSTD2, PPP1R1A, CSNK1G3, POLR2I, ALOX5, TFPI2, TGM1, ACSL1, IFIT3, DNAJA1, INPP1, HERPUD1, OXA1L, RPN2, IL6, MET, MOSPD1

Decreased expression (249):
FABP1, PRR7, MAGEA3, PCP4, MYBL1, TYRP1, MARCKSL1, PRUNE2, MAGEA12, ADAT1, ASCL1, MAP7, METRN, GREB1, PRKCQ, H2AX, CD8A, SLC47A1, NEBL, SLC26A2, TMEM158, ALCAM, HMGB3, ADI1, CHST1,
SATB2, NUSAP1, GPSM2, UBE2S, PPP1R13B, MAMLD1, PRKD3, CDC20, TFF3, ASRGL1, CXCL12, NPY1R, MAD2L1, LGALS1, BCL11B, CLCA1, FASN, IKBKE, RGS10, NT5E, NTRK2, ESR1, PCDH9, NBPF10, PSRC1,
UGT2B28, ATP8B1, SLC26A3, LEFTY1, PTTG1, DGKZ, LEF1, SLC5A6, BCHE, PEG3, G3BP1, THBS1, BGN, DSP, NOTCH2NLA, PBK, TCF7, MGP, ITK, ADD3, PCSK1, SDHAF3, PTPRN2, CCNB1, SLC39A8,
ADAMDEC1, SLC27A2, F2R, DLGAP5, RAMP1, SNAI2, PACSIN3, BIRC5, SPARC, LCK, KLRB1, CD9, LTBP1, KRT20, NEK2, PCCA, HMGN4, POSTN, NRN1, MLF1, LRP4, GPM6A, SKP2, TACC1, SEPTIN11,
PIMREG, GBA3, TSEN2, DNAJC9, HMGB2, TLR4, PASK, RFWD3, ECI2, DCT, PIP, RPIA, YEATS4, CLEC11A, DHFR, HMGB1, ROCK2, ACOX2, FBLN5, FAR2, PON2, NRGN, PRR5L, ANXA6, NKX2-2,
KLRK1, SLC1A1, SGPP1, EPHA4, AGR2, DPYSL2, PRR11, ANP32E, DCAF16, STEAP1, PCK1, CCNA2, NCAM1, WT1, SCGB1D2, RRM2, TRAF5, OLFM4, GTSE1, MMP9, PADI2, SLC6A1, GGH, THBS2, CCNB2,
GLB1L2, ATP1A1, CD3D, IL7R, SEMA5A, ATP8A1, BRCA1, CYP4A11, TLCD3A, MMP12, GINS2, DPY19L2P2, KIF3B, ALDH5A1, PIPOX, POGLUT1, CA8, ETNPPL, SCGB2A1, GZMK, PAH, DLG5, SIDT1, VPS13A, GPA33,
CCNF, AUTS2, VDAC3, UBE2E3, MEIS1, COG5, MANSC1, FERMT1, SHTN1, GNA14, PCSK1N, FAM162A, TUBB4B, HMMR, CYCS, IGFBP2, CMC2, OIP5, PRG2, GABRA2, PLEKHA1, ITM2A, MEF2C, SKAP2, MUC2,
PPP2R5C, DPP6, CDC25B, ALDOB, GAS1, SLCO1B3, ROBO1, KLRF1, CCL21, LYZ, PDGFRA, ITM2C, VANGL1, ABHD2, PLCB1, NR2F2, ZBTB16, HAT1, RAPSN, ORAI2, CD1E, HNRNPL, CLDN3, NIP7, AKAP7,
NRG1, HTRA1, HNRNPA3, UBR7, CYP3A4, IL13RA2, AGAP1, PERP, CFAP298, GAS2L1, ZNF160, CDCA4, GOLGA8A, F12, CACNB2, TOX, TSPAN12, INSIG1, SLC4A4, PDE9A, MFAP3L, LONP2, TAF15, CD96

Gene list: PYCR2
pyrroline-5-carboxylate reductase family, member 2. This gene belongs to the pyrroline-5-carboxylate reductase family. The encoded mitochondrial protein catalyzes the conversion of pyrroline-5-carboxylate to proline, which is the last step in proline biosynthesis. Alternatively spliced transcript variants have been described for this gene. [provided by RefSeq, Nov 2012] (NCBI Entrez Gene Database, 29920)
Link: https://ncbi.nlm.nih.gov/gene/29920
